Set: SLITRK3
Species: Homo sapiens
Database: Harmonizome dataset LINCS L1000 CMAP CRISPR Knockout Consensus Signatures
Description: SLIT and NTRK-like family, member 3. Members of the SLITRK family, such as SLITRK3, are integral membrane proteins with 2 N-terminal leucine-rich repeat (LRR) domains similar to those of SLIT proteins (see SLIT1; MIM 603742). Most SLITRKs, including SLITRK3, also have C-terminal regions that share homology with neurotrophin receptors (see NTRK1; MIM 191315). SLITRKs are expressed predominantly in neural tissues and have neurite-modulating activity (Aruga et al., 2003 [PubMed 14557068]).[supplied by OMIM, Mar 2008] (NCBI Entrez Gene Database, 22865)
Link: https://ncbi.nlm.nih.gov/gene/22865
Set type: gene perturbation
Association: gene-gene associations by differential expression of gene A following perturbation of gene B
Measurement: gene expression by L1000 assay

Increased expression (250):
GAPDH, ALDH1A1, AKR1B10, CARMIL1, KRT19, TM9SF3, DSP, AZGP1, CASP10, CNOT4, GCNT3, RND3, S100P, KRT15, CCL20, PERP, PYCARD, S100A10, KRT14, NKX3-1, ASNS, PDZK1IP1, ABCG2, MSMB, XIC,
CXCL5, PLA2G2A, HMOX1, TFF1, LPAR6, GPX2, OSR2, KRT13, TM4SF20, AKR1C2, NELL2, AMDHD2, ABLIM1, CDKN1A, RCBTB2, EIF5A, GPRC5A, CYP1B1, PARP12, CAMK2N1, IGFBP6, MMP7, AKR1C1, VNN1, HSPA1A,
HERC6, S100A11, TBX3, ETHE1, TSPAN1, CRYAB, AKAP12, LGALS4, CFB, DES, JAG1, ATF4, YBX3, TPD52L1, KRT20, IFI27, POLR2D, NDRG1, PGAM1, TUBB2A, IFI6, PEG3, LAMB1, DLK1, ISG20,
AGR2, SPINT2, TNFRSF21, RELB, VAMP8, PON3, KLK11, GPNMB, EPS8L2, HSPA6, RBM47, FIS1, TGFA, KLF4, IFITM1, CLCA2, ARL14, H1-2, TRIP12, CSTB, IGF2BP3, PIP, NFATC3, MBNL2, TAX1BP3,
KLK3, PPP1R15A, QPCT, TRIM16, H2AC6, PPFIBP2, TNNC2, POLDIP2, ANXA13, H2BC5, BIK, OGN, PRAME, USP18, CHAC1, ACTA1, KRT16, SERPINB1, CHI3L2, ROBO1, JUP, IFIT1, MTUS1, LCN2, KRT6A,
OGA, POU4F1, CFD, HLA-DQA1, MYBPC1, TARP, LY6D, CSGALNACT1, RABAC1, COL6A3, NT5C2, IKBKE, NAGK, UBAP2, DNAJB2, CYBA, ASCC2, DDX3X, CYP3A5, CHMP4A, HGD, LGALS3BP, DHRS2, C3orf52, SULT1C2,
COG5, ASS1, SSX1, LGALS2, ALDH3A1, COMP, PRKD2, NEFH, DKK1, RAB8A, HIRA, VGLL4, TLE4, YWHAH, TUFT1, PRR5, ANXA2, KLK2, UPP1, TAC1, CD9, DCLK1, PGD, KLK10, LAMA2,
DNAJC2, MALL, CUL3, GRN, HSPB1, COL15A1, RRAS, TNFRSF12A, FMOD, PLAAT4, KDM5B, STC1, COL1A2, FOSL2, COXFA4L2, CRYBG1, ANXA11, GABARAPL1, CYP24A1, TES, PPP1R3C, NR0B1, JAK1, STK38, AKAP9,
EFNA1, KLF2, SH3TC1, TRIB3, RNASET2, GOLGB1, TRANK1, GSTP1, ARNT2, AOC1, RIPK4, COL16A1, CLCA4, MAP7, HK2, CLIC3, KRT23, TM4SF4, UBE2L6, ANGPTL4, EIF5B, FXYD5, MYOF, ABCC1, SERINC5,
GATA6, ARG2, MVP, IL32, BCL3, GJA1, FXYD3, H2BC12, DNTT, OFD1, P4HA2, PFKP, CES1, MARK4, PPP2CB, PLK2, KDM6A, PMEPA1, SLC2A3, SFRP4, FBLN5, CEACAM6, MAGEA4, NADSYN1, TM4SF1

Decreased expression (250):
DNAJA3, PLAT, GGH, MT1E, LCP1, GAS1, PCLAF, ARID4A, PRDX2, CXCL14, SELENOP, POLE2, CXCL9, EXOSC4, LAMP5, FADS1, DNMT3A, TNC, KDM5D, CPVL, LMO2, SRGN, SNCA, CRIP2, CDCA4,
ADGRF5, NINJ2, LRIG1, MT1F, TMT1A, CHI3L1, HOXB2, SLC15A2, GNAS, CCNE2, CDC7, MCOLN1, BCHE, PLEK, TFDP1, TMSB15A, MEIS1, CXCL12, CDC20, HBB, SELL, ALCAM, CA2, DHFR, GUSBP3,
MT1H, ADAM19, C4BPA, SLC37A4, BTG3, NPY1R, NETO2, TSPYL4, MSX1, EPHB2, CDKN2C, MTHFD1, F2R, PLEKHF2, FEZ1, PPBP, CCR7, LMO3, KIF14, RPA3, LYPLA1, PUF60, EIF1AY, HLA-DOB, PDE2A,
CPM, NSD2, MTARC1, PLAU, CLIC5, LMNB1, PRIM1, CLC, CRK, GNAO1, HMGN5, MT1HL1, NRGN, SLC39A6, TMX1, LYRM1, THY1, CTSG, MT1G, PODXL, GATM, STK17A, DNASE1L3, GBP1, SAMSN1,
NUP210, ARAP3, ELK3, TYRP1, ACKR3, DCPH1, MAMLD1, FASN, KIF20A, ARG1, LAPTM5, DEPDC1, TIMM22, FOXF1, RNASE2, SUB1, HSD17B6, ZCCHC24, LSM5, PSMA7, SLC25A15, QKI, FCGR3B, TIMP3, HADHA,
GCA, ASCL1, CCNB2, GBE1, ST3GAL6, KRT10, SALL2, SFTPC, CLGN, KHDRBS3, EMP2, UGT2B15, SELENBP1, COMMD8, B3GALNT1, CDH3, MT2A, VIM, FKTN, HAL, AZU1, NR2F1, NES, RPS6KA5, ENY2,
OIP5, KAT2B, HSPA13, HCLS1, RCN2, SLC43A3, CCL21, CIT, SRP9, RAPGEF5, MYBL1, LGALS1, PLK1, S100A8, TDP1, CBR4, COL4A5, EAF2, BRCA1, CD302, KRT2, FMO3, DDHD2, C7, FEN1,
NUCKS1, ABHD18, CUEDC1, FANCI, RNASEH2A, COQ8A, IDO1, GPM6B, ASAP1, HEY1, ZNF22, ECI2, KLHL23, ETS2, TPBG, ARMCX1, ADK, GREM1, LY75, MS4A4A, TCFL5, THEM6, NIPSNAP2, ZNF589, RPRD1A,
CLIC2, SPON1, GEMIN2, GUCY1A1, RNF144A, ELANE, NCAPD3, BEX1, PDGFC, RMDN1, MNDA, PFN2, MAGT1, ANOS1, RNASE1, HMMR, MS4A3, TEK, SPRY1, LDOC1, ADI1, SUCLG2, FSTL1, HPF1, GPHN,
CEP170, G0S2, CSF2RB, FZD6, LTBP1, ANP32E, S100A12, SPCS3, AP1S2, CSNK1A1, BTBD3, RAD23A, BIRC5, NUDT21, PRKD3, SYBU, APIP, MMP9, ASPH, RGS1, SKP1, FERMT2, ASRGL1, GPAA1, DEFA4
